Lead (II) Acetate-600 mg/kg in Saline-Rat-Spleen-1d
Rattus norvegicus, Enrichr library DrugMatrix

Set type: genes differentially expressed in rat or human cells and tissues after a compound
Resource: https://ntp.niehs.nih.gov/drugmatrix/

Up-regulated or higher (320):
Mcm4, Arf5, Cops9, Ifrd2, Cycs, Tmbim6, Itm2c, Creg1, Sdf2l1, Prg2, Dnase1l3, Srsf11, Lgals3bp, Gss, LOC498277, Isy1, Nop53, Wbp2, Cd44, Clu, Hal, Slc7a7, Nubp1, Ola1, Tubb5,
Snx3, Rab11b, Ostf1, Tmcc2, Sdhd, Pttg1ip, C1h11orf58, Lamp1, Psmc2, Fcgr3a, Manf, Gda, Dhrs1, Bsg, Mdh2, Hnrnpa1, Ppp2r1b, Gabarap, Arhgdib, Pnpla2, Hmox1, Apoe, Npc2, Hck, C1qa,
Atp5mf, Rfc1, Ndufs7, Selenow, Ypel3, Mesd, Lrp1, Shisa5, Atg101, Swi5, Cd48, Slc48a1, Pnp, Slpi, Pdia3, Prpf6, Zfyve21, Psmc4, Prf1, Ppp1ca, Dek, Vsir, Grn, Atp5f1c, Atp5po,
Mbd3, Jak3, Esam, Med15, Nit1, Smad5, Rgr, Cmc1, Trappc2l, Bri3, Stmp1, Acyp1, Fuca1, C1qb, RT1-DMa, Kel, Myh9, Smco4, Psmb7, Fech, Bach1, Fbxl5, Adgre5, Serf2, Cnppd1,
Inhbe, Cd63, Orm1, Hspa5, LOC685020, Psmb3, Mpst, Srm, Fmnl1, Smim29, Atp5f1d, Ndel1, Ipo7, Ibsp, Il2rg, Cdc25b, Eef1g, Gadd45a, Clic5, Psmd3, Trim28, Cyb561a3, Pip4k2a, Lsp1, Cdc42,
Ubqln4, Fermt3, Tbpl1, Atp1a3, Polr2c, Serping1, Mfge8, Map3k12, LOC100910973, Lrg1, Hipk1, Gga3, Dnajc8, Sert1, Sparc, Plac8, Gsta2, Mrpl17, Fgl2, RGD1561181, S100a9, Ucp2, Spcs3, Txn1, Tsc22d1,
Comt, Irf9, Rpl29, Maf1, Rab8b, Ubqln1, Kcna2, Rraga, Cox5a, Eif3g, Alox15, Col4a1, Ppan, Nr1h3, Clic2, Exoc3l4, Rpl39, Oxa1l, Zfp410, Atp1b3, Cmtm7, Npm1, Micos10, Rack1, Ly86,
Rps6, Rad23b, Copz1, Gpnmb, Kdelr1, Kmt2b, Ndufb8, Dpp7, Cmpk1, Rps20, Degs1, Tln1, Rps15, Tagln, Cotl1, Nedd4, Dennd4b, Capg, Lck, Cd36, Slc25a3, Acp5, Nherf1, Slc45a3, Taldo1,
Canx, Ppp1cc, Iah1, Ppdpf, Psmb10, Flna, Fcna, Gtpbp2, Ercc3, Nup153, Rpl10a, Sp110, Cp, Sdhb, Ube2b, Cdipt, Cmpk2, Tuba1b, Herpud1, Bcas2, Csrp1, LOC641523, Psma2, Gypc, Hmgb2,
Prex1, Dstn, Rpl6, F5, Pcna, Atp5mc2, Psmb9, Ctsc, Trak2, Ttyh3, Srsf5, Zeb1, Rps3a, Rasa3, Ezh1, Isyna1, Ppp1r18, Erp29, Rhog, Rps10, Selenop, Ifit1, Rpl10, Irf1, Snw1,
Akr1b1, Map2k5, Pnrc2, Vcam1, Tns1, Lgals3, C1qc, Ints13, Cxcl10, LOC366772, Cybc1, Prelid1, Ncln, Pkn1, Mrfap1, Prdx1, Tnip1, Emc3, Pklr, Rpl23, Cnp, Cope, Cndp1, Cavin1, Tmem176a,
Ctss, Rpl32, Hemgn, Idh3g, Marcksl1, Acta2, Atp6v1c1, Cuta, Copb2, Puf60, Dazap1, Ctdsp1, Nudt21, Vps29, Psma6, Lrba, Khk, Cxcl12, Akr1a1, Rpl12, Furin, Rps19, Cd302, LOC120101643, Pycard,
Eif4a1, Aif1, Slc6a18, Coa5, Ets1, Bpgm, Pnrc1, Smpd1, Calm2, C17h6orf62-ps1, Prdx2, Pgls, Dock8, Itgb2, Ltbp4, Tmem223, Ypel4, Gstt3, Rps17, Ctsz

Down-regulated or lower (280):
Abhd8, Abi1, Abi3bp, Actl6a, Actr10, Adora3, Adsl, Ahcy, Akap17a, Alas2, Ankmy2, Ankrd10, Ankrd13c, Anp32e, Anxa1, Arf4, Arhgef18, Arl5c, Arl8b, Asic3, Atp5f1a, Atp6ap2, Atp6v0b, Aurkc, B3GNT1,
Baat, Banf1, Baz1b, Bkgd, Bnip3l, Brk1, Bzw2, C1h9orf40, C1qbp, Ca2, Casp2, Cblb, Ccl6, Ccnt2, Cd74, Cdc50a, Cdca4, Cdk11bl1, Ceacam9, Cggbp1, Chchd3, Chd4, Chmp5, Chst10, Ciao2b,
Cib1, Cic, Cisd1, Clcn1, Clk4, Clta, Cltc, Cnot10, Cops2, Cops4, Cr1l, Ctbp1, Ctla2a, Cxxc5, Ddx21, Ddx42, Dhx38, Diaph1, Dnaja2, Dnajc9, Dnpep, Dusp7, Dync1i2, Dynll1, Dyrk2,
Ece1, Eef1b2, Eif4e, Eif5b-ps1, Erap1, Ewsr1, Fam120a, Fam193b, Fam98c, Fcmr, Fmnl2, Fmnl3, Fth1, Fundc1, Ghdc, Gle1, Glod5, Glrx3, Glul, Gmfg, Gpbp1, Gripap1, Haus4, Hdip1, HIAT1,
Hif1a, Hk1, Hmbs, Hmga2, Hmgb1, Hmgn1, Hmgn3, Hnrnpk, Hnrnpm, Hrg, Hspe1, Hypk, Ikzf5, Il16, Impact, Inpp5b, Itpa, Jchain, Katnbl1, Kdelr2, Kmt2c, Kmt5a, Krcc1, Lage3, Lamtor2,
Ldha, LOC120102456, LOC494529, LOC690109, Lsm5, Lypla2, Lyz2, Maf, Man1a1, Marchf6, Marcks, Memo1, Mfn2, Mgat3, Mgmt, Mier1, Minpp1, Morc3, Mphosph8, Mrps5, Msl1, Mta2, Mtpn, Mxd4, Ndufa5,
Nek7, Nek9, Cbfb, Nlgn2, Nme2, Notch2, Nsmaf, Nufip1, Nup107, Nup93, Pabir1, Pacc1, Pacsin2, Pan3, Papss1, Park7, Pcbp1, Pecr, Pgam1, Phb2, Popdc2, Ppp1cb, Prph, Prps1, Prr13,
Psma4, Psmb4, Psmd2, Ptpn11, Ptpn18, Ptpn6, Ptpn7, Pts, Rab5if, Racgap1, Ran, Rapsn, Rbbp7, Rbis, Rbm10, Rbm3, Reck, Rere, Rfx1, RGD1563521, Rita1, Rnase4, Rnasek, Rnpc3, Rpl13a,
Rpl35a, Rps7-ps20, Rps8, Rrp7a, RT1-Da, RT1-DMb, Runx1, Sars1, Scn4a, Selenof, Serbp1, Serpini2, Sf3b2, Shmt2, Sik1, Skap2, Slc30a9, Slc40a1, Slc7a12, Smap2, Smox, Snrnp27, Snrpel1, Snx2, Son,
Spon2, St3gal6, Stap1, Stard7, Stk38, Stmn1, Stt3b, Syvn1, Tacr1, Tagln2, Tardbp, Tbce, Tceal8, Tcf7, Tcp1, Tfrc, Timm10, Tmem134, Tmem256, Tmod1, Trappc13, Trim27, Trim5, Trnt1, Tsc22d4,
Tspan3, Tubb4b, Tyrobp, Uba2, Ube2j2, Ubl3, Uhrf2, Uqcrh, Urod, Use1, Usp33, Vamp4, Vdac2, Vdr, Vegfa, Vps51, Vps72, Wdr1, Xab2, Xpo1, Xpo7, Ybx3, Ywhae, Ywhah, Zc3h15-ps3,
Zfand6, Zfc3h1, Zfp36l1, Zfp36l2, Zfp638
